Organism: Homo sapiens
Source: Harmonizome dataset LINCS L1000 CMAP Chemical Perturbation Consensus Signatures
Set type: small molecule perturbation
Association: gene-small molecule associations by differential expression of gene following small molecule perturbation
Measurement: gene expression by L1000 assay

Increased expression (218):
ZNF692, CSDC2, PLPPR2, ECSIT, NPTN, TREM1, DGKI, SNHG14, LILRA3, USF2, ZBTB18, ATP11B, PKM, MYH9, YJU2B, RABGAP1, TSPYL5, PRKAR2A, SLC23A2, MYO5A, TCF4, LRFN3, KAT6A, KCNN2, AKAP9,
BRD1, GATA4, LRRC2, TAF6, DOK4, PIN1, ACVR2A, MAPK6, ZNF813, INTS8, MYT1L, PCBP3, DVL1, DHPS, TNPO2, CPSF4, EIF3D, INTS3, KRI1, MYO5C, SCAPER, SND1, SBF1, MACROH2A1, GSTM2,
USP3, SLC7A5, CAPN1, MAPK1IP1L, TSPAN4, CPSF1, NLRP3, IGLL1, TBC1D4, MSL1, COL11A1, IPCEF1, CCND1, SRRM1, FURIN, GPI, MEF2D, MRPL4, ACTN4, RXRA, DEDD, GGA1, SHISAL1, KDM5B, OXSR1,
TNRC6B, NAA50, USP8, MICAL2, CLIP2, KIF21B, POMGNT1, AKT3, TCF20, DSG2, WWC2, PIK3R2, KLK3, TMEM151B, LRRC8D, USP25, MIR600HG, CERK, KPTN, CELSR3, SH2D2A, GCGR, MAVS, C2CD2L, MAPKBP1,
ARHGEF10L, EHD1, RAG2, GSTM1, GMEB1, FGF7, BAHD1, DCX, BBX, NR1D2, PHF21A, LSR, PPP1R13L, LIMK2, PRND, CREB3L1, TTLL12, DZANK1, PYCR1, CEP68, CTIF, PIGB, KCNQ1, ARL4A, VPS51,
WASF1, GDAP1L1, APOL2, SRF, POLDIP3, PEX14, RANGAP1, RPP38, SNAPC1, NUDT11, FHOD3, R3HDM2, B4GALT2, SCMH1, EIF3L, FOSL2, ANAPC2, LRRC47, SOX4, RPL39L, CNKSR1, AARS1, RIC8A, SMG7, RPH3AL,
PDS5B, MTMR9, SLC3A1, CDK9, PRMT2IP, DUSP26, NDRG1, MAMLD1, AGRN, CMTR1, GRB2, PPAN, LRRC40, LSM14B, ATXN10, THADA, SLC22A3, ARHGAP35, COL8A1, VIL1, MOK, WT1, DLGAP5, ALKBH4, PNPLA6,
COLGALT1, SCRIB, RECQL4, YBX1, HES1, CHST1, SLC37A1, PID1, YTHDC1, XRCC6, LRRC14, KLK2, NAP1L3, INTS11, POLG, CACNA1D, ITPK1, NUMA1, CAMKMT, GOLGA2, GPSM2, INS, CCN5, PHKB, ELAVL3,
NR1I2, PKN1, RRP12, STIL, ZNF146, QTRT1, MIR124-1HG, PPP6R2, RIMS3, UCP3, CFL1, WIZ, GIPC1, MAPKAPK3, MAP2K2, TSPOAP1, SMCO4, VPREB1

Decreased expression (211):
CRABP2, CHRNA9, CXCL14, MRPS30, HOXA5, TCTN1, ZKSCAN8, SPINK5, CKS2, CTSC, EMP3, TPBG, CST6, F2RL2, NIT2, CIT, TMT1A, PXMP2, CYTL1, PDCD6, DHX8, MMP26, DCLRE1A, MOB3B, MDK,
CXCR4, WIF1, H2BC9, LRP2, CFI, HFE, MRPS15, STX18, HCCS, RNASE1, MGP, PIGG, STRA6, OSBPL1A, RAB11A, CD63, VEGFD, CIDEA, LMO2, MFAP4, ARHGEF5, ADAMTS9, MAGED2, TRPC6, MBD1,
FBLN5, EMID1, H2BC5, GDAP1, CDK7, PCOLCE, PLGRKT, PLA2G4A, SLC27A6, KCNMB4, GPM6B, CGA, ZNF385D, RNF125, MBTPS2, ANO2, SPRY2, MAPK13, LAGE3, MYCN, TIMM23, AGA, TCTN3, H2AC14, H2AC13,
GAD1, HAT1, NPY5R, S100B, SNX29, HCN4, CITED1, NDUFA8, CETN2, DNAJC10, ISG20, H2BC3, HOXA4, MPL, ABL2, TMEM208, PI15, NPPC, TEX10, TXNRD3, COA1, ICAM1, PDE3A, H2BC14, ADAM28,
TFPI, MREG, PIGL, CTSK, AFF4, NIPSNAP3B, FZD10, GUCY1B2, CDCA4, CA5B, BMP5, GLT8D2, HLA-DRB6, PGLYRP4, KRT9, IL9R, SMPDL3B, TRH, FGF2, SERPINA3, CAPN6, C1orf54, IL17RB, FBN2, CCR4,
SCNN1B, GGCT, GPR20, SLC22A6, CBR3, LINC01587, NDUFB11, NCK1, H1-4, FOXF1, FGF1, C1GALT1C1, FMO4, NAT1, HOXB5, ECI2, IPPK, DCHS2, IVL, OLAH, H1-5, CA8, GSTK1, ACSF2, GAGE1,
RNF39, MT4, THNSL2, STK39, PANX1, HOXA2, DNALI1, MECOM, PDE4C, PTPRN2, ME1, PTPRC, GK3, VIM, PDPR, SLC2A9, CHRNA6, MOXD1, GDNF, PAMR1, FBXO2, TAPBPL, NUDT21, IL19, COL9A3,
FMO5, DAD1, APOE, HLA-DOB, GSTT2, CHAD, GDF10, CYP2J2, CCNK, CHRM4, MTFR1, EMP2, FCGR2B, TMEM140, UQCRQ, SSR4, COQ9, KRT2, MPZL2, FPR3, SLC2A10, CCL2, MYLIP, GJA4, UBE2A,
CH25H, SPON2, RETREG1, ISYNA1, ODAD2, PRKAB1, SLC6A14, ABHD5, ZNF510, TCN2, QPRT

Gene set: BRD-K61206648
